Organism: Homo sapiens
Source: Enrichr library Diabetes Perturbations GEO 2022
Set type: genes differentially expressed in disease samples or models against controls
Resource: https://appyters.maayanlab.cloud/#/Gene_Expression_T2D_Signatures

Down-regulated or lower (147):
AADACL3 ABCG5 ADAMTSL2 ADGRD1 AFP AMER3 ANKRD63 ANXA8L1 APOBR ASB2 ATF7IP2 AUTS2 BCL2A1 BEGAIN BRINP2 C2CD4B CACNA1I CBY3 CD247 CD80 CEACAM3 CEMP1 CFAP206 CFAP99 CHRNA6
CLEC7A CR2 CTRB2 CTTNBP2 CYP39A1 CYP4A22 CYP8B1 DGKB DLEU7 DLX6 DND1 DYDC2 ERP27 EVPL F10 FABP12 FAM216B FCAR FHAD1 FLG2 FNDC8 GAD2 GAL3ST2 GALR3 GNG7
GP2 GPR179 GPR22 GPR82 GRM5 HBA2 HLA-DMB HSFX2 HTR3A IAPP IFITM10 IGFALS IGFL1 IQCF1 KCNH4 KLF1 KLHL4 KLRG2 KMO LANCL3 LILRB1 LUZP2 LY75-CD302 MEGF11 MLNR
MUSTN1 MYADML2 MYRIP MYT1L NCAM1 NCMAP NDN NFE2 NKAIN1 NOVA2 NPIPA2 NPIPB6 NPIPB7 NRG4 NTF4 OLR1 OPTC OR2A1 OR7A17 PACSIN1 PAGE5 PCDHAC2 PCDHB2 PGAM2 PLA2G4D
PM20D1 POMC POU3F1 POU6F2 PPEF1 PPP2R2C PTPRCAP RBBP8NL RGPD2 RGS9BP RHCE SBK3 SIRPB1 SLC13A5 SLC25A47 SLC60A1 SLC7A2 SLCO2B1 SLIT1 SLPI SPATA21 SPDYE2 ST14 STPG2 SV2B
TAS2R10 TAS2R14 TESC TLR9 TMEM26 TMEM63C TOMM20L TSHZ2 TSSK1B TSSK2 TTC22 TTC24 UNC5A URGCP-MRPS24 USP26 WEE2 WNT8B ZAR1L ZDHHC15 ZG16B ZNF334 ZNF474

Gene list: GSE149294 DOXY Hs GlutealAdipocytes
Study: GSE149294
